# NRL DEFICIENCY MOUSE GSE4051 CREEDSID GENE 266

Organism: Mus musculus
Source: Enrichr library TF Perturbations Followed by Expression
Set type: genes differentially expressed after knockdown, knockout, mutation or overexpression of the named gene
Resource: http://www.ncbi.nlm.nih.gov/geo/

Up-regulated or higher (240):
Calu, Plpp5, Tcta, Ampd2, Rtkn2, Ldlrad3, Klhl42, Rspo2, Manea, Rab33b, Scrn1, Ypel4, Mb21d2, Sptb, Sinhcaf, Calm1, Higd2a, Spred1, Me1, Ermap, Cngb3, Rasa2, Hmgn5, Prtg, Itgb8,
Myb, Erich6, Map6, Dusp6, Scg3, Ciao2a, Cacna1h, Hopx, Smim20, Elovl6, Gpat3, Epha10, Egr1, Trio, Sv2b, Ctss, Hars2, Elovl5, Acbd6, Camk2b, Il18, Adrb1, Elk3, Morc4, Cnn3,
Cuedc1, Slc24a2, Kcne2, Wwc1, Gem, P3h3, Zic1, Tmem176b, Opn1mw, Mapk4, Gabarapl1, Casp7, Olfm1, Smim14, Gngt2, Fmnl2, Atp6ap1, C1qb, Lrp11, Six6, Smpdl3a, Ppfia2, Tmsb10, Prdm1, Elovl2,
Hsp90ab1, Galnt13, Trim68, Riiad1, Psip1, Gnb3, Pnp, Pkia, Jun, Megf9, Klf10, Abhd14b, Adcy2, Mki67, Pcdha2, Arhgdib, Eef1a1, Aplp1, Pygm, Cadm3, Tspan3, Prickle2, Fkbp9, Bmp15, Pcdh15,
Hspb6, Abcb4, Opn1sw, Cplx3, Dusp16, Antxr2, Tafa3, En2, Mims2, Tle3, Ahcyl2, Hmgn3, Wscd2, Vamp4, Pard6b, Myocd, Gnat2, Pigp, Hspa8, Nudt12, Usp46, Sptssa, Kcnab1, Slc25a13, Slc49a4,
Nedd4, Zik1, Clu, Acsl3, Chgb, Pals2, Mbtps2, Slc35g1, Cdk17, Bub1b, Rerg, Cltb, Slc36a4, F2r, Crot, Jam3, Gabarap, Ece1, Prmt8, Guk1, Rtn4rl1, Sphkap, Slc38a1, Hspa5, Otud7a,
Ctnnal1, Slc17a7, Clic4, Ehd4, Gsdme, Amfr, Ube2e1, Socs3, Rhoq, Mogat1, Bcap29, Crp, Hexb, Hsp90b1, Svip, Zdhhc14, Marcksl1, Celf3, Notch2, Pde6c, Ttyh2, Crybg3, Cadps2, Kctd15, Stk24,
Klhl4, Camk2n2, Ackr1, Birc5, Gdpd3, Tuft1, Cep170b, Ccdc136, Rgl3, St3gal5, Speg, Moxd1, Tmem123, Bach2, Flna, B2m, Tmem26, Mylk, Trhde, Tex26, GULOP, Rtn1, Negr1, Igsf3, Sord,
Fmn1, Tubb2b, Fabp7, Gpr155, Prdx2, Slc8a3, Zdbf2, Cabp5, Ube2q2, H2bc21, Thsd7a, Nr4a1, Gzmm, Mppe1, Hmgb3, Strip2, Ckb, Ptprg, Ttr, Pde6h, Cckbr, Apex1, Nrcam, Eya1, CLCA3P,
Fos, Arr3, Selenop, Col4a5, Paqr3, Harbi1, Hsph1, Dennd2a, Krt222, St3gal3, Glo1, Pbk, P4hb, Osgep, Otop3

Down-regulated or lower (220):
Slco4a1, Sap30, Mmd, Glb1l3, Snhg11, Suv39h2, Syt14, Mef2c, Lnx2, Ndufs2, Tmem198b, Adipor1, Sgk1, Ppp3cc, Ftx, Slc4a7, Azi2, Raph1, Gnb1, Arl13b, Ccna2, Sh2d1a, Nfasc, Ap2a2, Slc16a6,
St8sia1, Tmem245, Serinc5, Fhod3, Gadd45a, Rbm20, Apela, Guca1b, Pacsin2, Lhfpl6, Lrrc1, Tjp2, Tbc1d32, Usp6nl, Thoc5, Cacna2d3, Rnf150, Nadk2, Terf1, Aasdh, Samd11, Grtp1, Trpc3, Ric1, Nrl,
Zbtb6, Cnga1, Tdrd7, Frmpd1, Kcnb1, Ints13, Ccdc126, Arg2, Klkb1, Ndrg1, Mpdz, Stard7, Cngb1, Fam3c, Parl, Atp11b, Slc25a37, Xist, Gpsm2, Stk35, Lrif1, Pde6a, Gnaz, Olfm3, Retreg1,
Map10, Oma1, Pfkfb2, Nipal1, Plch1, Tlcd3b, Mars2, Abca13, Stx19, Shisa2, Zfyve28, Fam184a, Pak5, Nup35, Plekhf2, Ppp1r42, Susd3, Enox1, Synpr, Gria2, Lrpprc, Eml3, Kcnj14, Reep6, Zcchc3,
Ccdc24, Cbln2, Tmem35a, Rad54b, Faim, Prkca, Enkur, Dzank1, Plekha6, Saxo6, Amacr, Pde6b, Gabra1, Epas1, Dhrs3, Nxnl1, Bbs2, Sh3yl1, Galnt7, Fscn2, Cadps, Cyb5r1, Rasgef1a, Stk17b, Sik2,
Marchf1, Glb1l2, Heatr5a, Rgs9bp, Drc10, Igf2bp2, C2cd5, Gnat1, Piwil2, Rabgef1, Urod, Hipk3, Cdr2, Rom1, Haus1, Cfap210, Hypk, Lyar, Lrp4, Lekr1, Ric8b, Carmil1, Grb10, Samd7, Ctif,
Fhip1a, Nr2e3, Camk1d, Polg2, Ppil6, B4galt1, Cc2d2a, Zfp36l2, Aqp1, Slc24a1, Cep164, Ppargc1b, Spry2, Mlf1, Hdc, Gabrr2, Fgd6, Ccp110, Abhd14a, Spata1, Ctxn1, Esrrb, Nsg2, Mettl3, Trank1,
Mbnl1, Dock9, Cnksr3, Taf4b, Sntg2, Bst1, Slc38a6, Usp33, Rnf207, Cartpt, Herc3, Plekha2, Ptpn20, Prph2, Igfbp1, Optn, Pdia5, Tmlhe, Ccn4, Col4a4, Cdan1, Tmem18, Tab3, Pla2g7, Mex3b,
Lrrc2, Ndrg3, Tnfaip3, Cabp4, Syne3, Ankrd42, Acadvl, Akap12, Bbs12, Rdh12, Ttc39c, Rho, Pex5l, Vstm2a, Dleu7, Zmat1, Insl5, Kctd6, Pfkp, Mllt3

Study: GSE4051
